# GRM2

Organism: Homo sapiens
Source: Harmonizome dataset CM4AI KOLF21J CRISPRi Gene Perturbation Atlas
Set type: gene perturbation
Association: gene-gene perturbation associations by differential expression of gene A following perturbation of gene B
Measurement: gene expression by RNA-seq

glutamate receptor, metabotropic 2. L-glutamate is the major excitatory neurotransmitter in the central nervous system and activates both ionotropic and metabotropic glutamate receptors. Glutamatergic neurotransmission is involved in most aspects of normal brain function and can be perturbed in many neuropathologic conditions. The metabotropic glutamate receptors are a family of G protein-coupled receptors, that have been divided into 3 groups on the basis of sequence homology, putative signal transduction mechanisms, and pharmacologic properties. Group I includes GRM1 and GRM5 and these receptors have been shown to activate phospholipase C. Group II includes GRM2 and GRM3 while Group III includes GRM4, GRM6, GRM7 and GRM8. Group II and III receptors are linked to the inhibition of the cyclic AMP cascade but differ in their agonist selectivities. Two transcript variants encoding different isoforms have been found for this gene. [provided by RefSeq, Jul 2008] (NCBI Entrez Gene Database, 2912)

Increased expression (302):
MR1 AKAP3 KIAA2012 LIPJ NCCRP1 CCDC184 ACTA1 PIK3C2G SNCB C3 ZNF536 DKKL1 SPTBN5 ZBTB49 NLRC5 LRRC36 COL11A2 GDNF GAGE10 SLC5A10 RGL4 CNGA4 H4C2 SP140L H2BC1
NIBAN3 EYA4 MYZAP SPRR2A HIGD1B HLA-DMB ARSF HCRTR2 GABRA1 TSSK1B SLC22A13 PTH2 LBP HES4 CNTNAP4 RASA4B OTX1 DBH VSTM2A TMEM171 MNX1 AADACL3 KCNJ2 SFTPD GRM1
RPL3L NWD2 FAM216B PRDM8 CYP26A1 ACOT12 MS4A12 MRC1 SLC12A3 KLLN NMUR1 SGCG COL15A1 USP50 LGALS4 C2orf80 UBA7 ACTL7A SPDEF PSCA IFI6 SOST NUDT18 THEMIS GREP1
ATP2B3 CCDC121 ESR1 HSPB6 CXCL14 LYSMD1 AXDND1 PCDHA2 ZNF436 TMEM229A FAM3D MEP1B PRDM6 RAB36 NPIPB2 AKR1C8 GARIN1A CABCOCO1 AJM1 LRRC51 TEDC1 GGTA1 BGN C2orf72 HOXC10
ACTA2 P2RY2 COL19A1 RXFP2 PI15 ALOX15 HEATR9 CD1D CYP2A13 SLC6A18 CX3CL1 TSGA13 CD160 DCAF4L1 ECSCR SLC26A7 CATSPERQ MAMSTR FER1L6 TMPRSS11E RNF17 FOLR1 IL4I1 MYBPHL GRHL1
DNAJC5G SLC6A2 CARD14 FAM167A C11orf52 AOC3 HSPB2 IL11 OR2F1 TMEM204 LMOD3 TBPL2 LRRC32 CRHR1 ENTPD3 RAB27B AZIN2 ASTL KLK5 RNF112 CARD9 NTF4 TBC1D28 DBX2 GRIN3B
TEX19 MAB21L3 PSKH2 CAMK2B OR56A4 GABRB1 SYNE3 LYG2 C11orf91 CXCR6 KLF4 C3orf18 HAMP BPIFB3 PCDHGB7 MRAP DACT3 CPA2 ABTB1 F2RL3 WFDC6 IGFBP7 PRM1 RTBDN AMER2
TMEM132E OPALIN PADI1 GLRA1 CYP3A43 SLCO1C1 HPGDS ATP1A4 RIN1 ARGFX FOXP3 PPP1R36 POU5F2 NLRP1 GALNT9 CNR2 C2CD2L ADAM18 FLNC SOX30 NKPD1 PSMA8 GPRC5D TRAM1L1 SNTN
GPBAR1 PRSS38 POU3F2 TPPP2 RBM20 ZNF534 HHIPL2 SLC17A8 DLG2 KCNJ10 SLC25A34 LGALS12 CACNA2D4 TSPAN19 TRPM8 SULT1C3 CD80 PSTPIP2 ZFPL1 SLC39A9 BSN ASB2 POPDC1 FBXO8 ZKSCAN5
ZNF221 PIGC UAP1 FRRS1 TAOK3 DELE1 GPSM3 EEA1 POLR2J2 PTGER3 GSG1 TTI2 FIRRM HMGB3 TIMM29 FBXL12 PEX26 TPMT SNX13 PRC1 WNT4 UPF2 MCC UBFD1 NAT14
RPS6KA3 OTUD4 AP2M1 TRAM2 RNF152 DTWD1 NUP85 HSD17B7 ADAMTS2 DDT YME1L1 ERVK3-1 POLE RPS24 TMEM129 SYT4 RSPH9 SCN1B ZC3H10 SPATA2L ZNF688 TCL1A RUNDC3B COLEC11 C5AR1
CILP2 RPL18 HMGCS1 CCDC57 RPS16 UBA2 FANCD2 MAK16 RCHY1 TNPO3 ARHGEF17 MRAS MIIP NDUFB9 MEF2D DUSP23 USP27X RFX3 C8orf34 PLXNB2 RUBCN KCNIP4 FKBP3 BEX4 STAT5B
CDHR1 MTA1

Decreased expression (126):
OSCAR, CADM3, FBP2, TMEM127, CYP27A1, RNF43, ZNF283, FGD3, AJUBA, PRIMA1, KCNH3, PCDHGC3, GJA4, CERCAM, FZD9, ACSM1, RPIA, DIABLO, MFSD6L, SGSH, RASGRF1, SPSB1, TMEM229B, PCDHB15, FAM78A,
GNAT2, FMNL1, ZNF615, TFEB, FGF23, GNRHR, SCN7A, TTYH2, GP1BA, DNAI7, TMEM272, INKA1, SPATA1, METTL27, TRIM54, PIK3IP1, PTPN20, EPOP, RIBC2, CCDC183, SMPD3, CEBPA, F2RL1, RANBP17, PDE6D,
HNRNPAB, PSME3IP1, ABCB9, VMA12, LASP1NB, ADAM17, TERF1, CERS4, SRM, EXOC8, MOXD1, ADRA1A, TK2, SDF2L1, DCAF12, METTL15, PPP1R16B, ZNF77, NECTIN1, TNFAIP8L2-SCNM1, DDB2, DCDC2, ANTXR2, HECA, SEC13,
B4GALT6, DDR2, PAK2, SEMA6C, ATP2B1, SLC10A3, ABCF1, BPHL, LPCAT2, PABPC5, CHRNA3, PBXIP1, TGFBR3L, TADA2A, UQCRFS1, RNF20, NT5M, OSBPL11, AP3B2, GOLPH3L, TOR1AIP2, MAP1S, EVA1B, RAB3D, ZNF763,
DRAM1, TMPRSS2, SLC22A15, DNMT1, SLC9D1, STK38L, CCND3, SEC24D, CCNC, ZNF546, SCFD1, PPP2R5A, SHCBP1, OSBPL5, CD82, PABPC1L, LRCH4, CACNG8, RUSC1, ZSWIM4, PPP2R2D, SLC38A6, TJP2, SLC38A5, PAK4,
NUDT5
